# GATA1 KD MOUSE GSE2527 CREEDSID GENE 108

Organism: Mus musculus
Source: Enrichr library TF Perturbations Followed by Expression
Set type: genes differentially expressed after knockdown, knockout, mutation or overexpression of the named gene
Resource: http://www.ncbi.nlm.nih.gov/geo/

Up-regulated or higher (185):
Abcg2 Ahi1 Alox5 Angpt1 Anp32b Apex1 Apoe Asns Atf5 Atp5f1a Bnip3 C1galt1 C1qbp Calm2 Casp2 Cbfb Cct2 Cd52 Cdk2ap1 Cdkn1a Cited2 Cks1b Cnbp Cox7a2l Crlf3
Csgalnact2 Ebi3 Eef1a1 Eef1b2 Eef1g Eef2 Eif3c Eif3d Eif3e Eif3f Eif4a1 Eif4b Eif5a Ero1a Etfb Fat1 Fau Fut8 Gapdh Gata2 Gcsam Hmgb3 Hnrnpa0 Hprt1 Hspa1b
Hspd1 Iars1 Idh3g Ifi27 Impdh2 Itga2b Kctd12 Larp1 Lat Lilrb4a Lmo2 Macroh2a1 Megf10 Mif MT2A Mthfd2 Mtmr9 Mycn Naca Nap1l1 Nars1 Neat1 Nedd4 Ninj1 Nop10
Nop56 Npm1 Pabpc4 Pabpn1 Pdcd4 Pebp1 Pgam1 Pgk1 Phgdh Pigq Plcg2 Polr1d Polr2k Ppia Prkg1 Cap1 Psat1 Ptma Lars1 Rack1 Ranbp1 Rasgef1b Rbbp7 Rbpj Rcc2
Rgs1 Rheb Rilpl2 Rnf145 Rpl10 Rpl10a Rpl11 Rpl12 Rpl13 Rpl13a Rpl14 Rpl15 Rpl18 Rpl18a Rpl19 Rpl22 Rpl23 Rpl23a Rpl26 Rpl27 Rpl27a Rpl28 Rpl3 Rpl32 Rpl34
Rpl35 Rpl35a Rpl36 Rpl36a Rpl37a Rpl38 Rpl4 Rpl5 Rpl6 Rpl7 Rpl7a Rpl8 Rpl9 Rplp0 Rplp1 Rplp2 Rpn1 Rps10 Rps11 Rps14 Rps15 Rps17 Rps2 Rps21 Rps23
Rps24 Rps25 Rps26 Rps27a Rps27l Rps28 Rps29 Rps3 Rps5 Rps7 Rps8 Rps9 Rpsa Sars1 Set Slc18a2 Slc25a11 Slco2b1 Slco4a1 Snhg8 Snrpb Snrpg Sord Spns2 Srm
Srrm2 Srsf6 Stard10 Tcp1 Tgm2 Tomm20 Tspan4 Ubald2 Uba52 Vps33b

Down-regulated or lower (348):
Abhd16a, Abracl, Acadm, Ackr1, Actg1, Actn1, Actn4, Actr3, Adgre1, Adipor1, Aldh9a1, Alox12, Alox5ap, Amd1, Ankrd28, Anxa1, Anxa5, Ap2m1, Ap2s1, Arhgdia, Arpc1b, Arpc4, Arrb1, Asap1, Atosb,
Atox1, Atp6v0c, Atp6v0d1, Atp6v1a, B2m, B4galt1, Blvrb, Btk, Bud31, C3ar1, Calm1, Calr, Capn2, Capn3, Capns1, Capza2, Capzb, Casp4, Cavin2, Cd151, Cd28, Cd44, Cd68, Cd84, Cdkn2d,
Cept1, Cfl1, Chst12, Ckb, Clcn3, Clec4d, Clic4, Clu, Cmas, Cndp2, Cnn2, Cnppd1, Cnst, Col18a1, Coro1a, Coro1b, Cpeb4, Creg1, Csf1r, Csf2rb, CSF2RBP1, Cst3, Ctnna1, Ctsb, Ctsd,
Ctss, Ctsz, Cyb5a, Cyba, Cyfip1, Daam1, Dad1, Dbi, Dctn2, Ddt, Derl1, Dmac1, Dnajb11, Dnajb2, Dnajb4, Dnajb9, Dstn, Dusp1, Dusp14, Ebp, Ecm1, Edem1, Efhd2, Ehd1, Ehd4,
Epor, F5, Fabp5, Fam43a, Fam78a, Fbxo2, Fdps, Fermt3, Fhod1, Fkbp1a, Flna, Fos, Fxyd5, Gabarap, Gadd45a, Galnt2, Gas2l1, Gata1, Gbp2, Gclm, Gcnt1, Get3, Ghitm, Glmp, Glul,
Gnaz, Gp1ba, Gp1bb, Gp5, Gp6, Gp9, Gpnmb, Gpx1, Gpx4, Gramd1c, Grn, Gsn, Gsta1, Gsta2, Gstt1, GVINP1, Gypc, H2bc13, H2bc4, Hacd1, Hacd4, Hexa, Hjv, Hk1, Hmgcs1,
Hps4, Hsdl1, Hsp90b1, Hspa5, Hsph1, Hycc1, Dap, Idh1, Idi1, Ifi211, Ifit1, Ifitm3, Ilk, Inafm2, Irgm1, Isg20, Itgal, Itgb2, Itgb3, Kcnk6, Mpp1, Lamp2, Lgals1, Lgals3, Lgals3bp,
Lgals9, Lgalsl, Lgmn, Lipa, Lmna, Lpl, Manf, Max, Mest, Mff, Mfge8, Mkrn1, Mmd, Mmrn1, Mob3a, Mpeg1, Mrtfa, Msrb1, Psap, Mtmr14, Myh9, Myl6, Myl9, Naga, Nck2,
Nckap1, Ndrg1, Nfe2, Nfkbia, Nherf1, Nomo1, Npc2, Nptn, Npy, Tec, Nucb1, Nudt3, Optn, Ormdl3, Otud7b, P2rx1, P2ry1, P4hb, Pafah2, Parvb, Pdcd10, Pdia3, Pdia6, Pecam1, Pepd,
Pet100, Pim1, Plaat3, Plekho2, Plin2, Pnp, Pomp, Ppbp, Ppib, Ppif, Ppp1ca, Prdx5, Prdx6, Prkab1, Pros1, Prr13, Psmd6, Ptgir, Ptgs1, Ptp4a2, Ptpn1, Pttg1ip, Rab5c, Rabac1, Rasa3,
Rasgrp2, Rbpms2, Reep5, Reln, Rexo2, Rgs10, Rhob, Rhog, Rida, Riok3, Rnf11, Rnf115, Zfp36, Rnf19b, Rnh1, Rpia, Rsad2, Rtn3, S100a10, S100a11, S100a8, S100a9, Samd14, Samhd1, Sat1,
Scamp2, Sdf2l1, Sec11c, Sec61g, Selenok, Selenop, Serpine2, Spp1, Sh3bgrl2, Shisa5, Slamf1, Slc14a1, Slc22a23, Gda, Slc30a1, Slc6a4, Smdt1, Smim3, Smox, Snap23, Snca, Spry1, Srgn, Srxn1, Stat1,
Ston2, Stx11, Stx7, Taldo1, Tapbp, Tbxas1, Tent5c, Tesc, Thbs1, Timp3, Tmbim6, Tmcc2, Tmem14c, Tmem208, Tmem40, Tmx1, Tnfsf14, Lcp1, Tpm4, Trappc2, Treml1, Tsc22d1, Tspo, Tstd3, Tuba1a,
Tuba4a, Tuba8, Tubb1, Tubb2a, Tyrobp, Uba7, Ubash3b, Ube2o, Ube2v1, Unc119, Usp18, Vasp, Vcp, Vim, Vmp1, Vwf, Wdr1, Wipf1, Xpnpep1, Yif1b, Ywhah, Zwint, Zyx

Study: GSE2527
